7d HPL
Rattus norvegicus, Enrichr library TG GATES 2020

Set type: genes differentially expressed in rat or human cells and tissues after a compound
Resource: https://toxico.nibiohn.go.jp/english/

Genes (178):
Cdca3, Dact2, Slc22a8, Cxcl12, LOC120102855, Tardbp, Zfp697, Tiparp, Ifitm3, Tp53inp2, Arl6ip1, Ahctf1, Racgap1, Smc2, Tmcc2, Spc25, Zdhhc23, Nr1i3, Prlr, Trib1, Lox, LOC501038, Dpy19l3, Adh7, Tcf19,
Gsta3, Aqp9, Ccnd1, Abcc3, Ripk4, Nusap1, Mgst2, Nupr1, Zbtb20, Isyna1, Ifit2, Ccnb1, Cyp8b1, Rbm15, Sgk1, Ugt2b34l1, Hhex, Rtp4, Ube2c, Mdh1, Fga, Med13, Rhbdf1, Nectin3, Smad1,
Kif20a, Csrp1, Slc16a1, Nek1, Bst2, St8sia1, Slc6a4, Onecut2, Enpp2, Zmiz2, Pcsk9, Sesn1, AMD2, MUP8, Atp1b1, Acsl3, Ccnb2, Nrep, Ugt2b1, Vangl1, Baz1a, Grem2, St6galnac4, Sptan1, Acbd4,
Aldh1a1, Lgals9, Socs2, Hmgn3, Aurka, Xk, Sv2b, Rnf144a, Awat1, Avpr1a, Aopep, Rev3l, LOC102549203, Ugt2b34, Cdc20, Retreg1, Prcp, Hao2, Abhd2, Sall1, Angptl4, Ociad2, Cadps2, Irx1, Cyp2a1,
Ppp2r2d, Sult2a6, Tet3, Adora2b, Phgdh, Rhob, Agmo, Mx2, Mab21l3, Slc16a10, Il18, Rin2, Papss2, Hdip1, Cpd, Gbp7, Sorl1, Ampd2, Coq5, Il1rn, Clybl, Ca3, Itpk1, Ildr2, Ccna2,
Cdk1, Mki67, Phlda3, Skil, S1pr2, Atxn1l, Cav2, Mup4l1, Camkmt, B4galnt1, Hsdl2, Mrpl50, Obp3, Acat2, Kifc1, Inhba, Ca5a, Lyst, Crem, Fmo5, Nlk, Pclaf, Plaat3, Ebna1bp2, Polg2,
ALDR5, Omd, Pf4, Ero1b, C2h4orf46, Tat, Oas1a, Top2a, Fat1, Cdkn3, Adh1c, Tfrc, Nox4, Adss1, Ajuba, Hbb-b1, Ppm1k, Xpnpep2, Slc10a2, Alox15, Cdkn1a, Cd14, Kdm6b, Echdc1, Tbx3,
Foxm1, Stk4, Hdac2
